Gene list: Fineness cashmere modified related candidate, PMC6987416 (Table5)
Species: Homo sapiens
Database: Enrichr library Table Mining of CRISPR Studies
Study: PMC6987416
Set type: hits from tables of published CRISPR screens

Genes (11):
FZD6, EGR3, KRT79, GJA1, KRT32, FRS2, KRT26, KRT82, GJB6, VANGL2, ZDHHC21
